# CRCGN015_MCF10A.WT.HP_24H:L05

Organism: Homo sapiens
Source: Harmonizome dataset Carcinogenome Chemical Perturbation Carcinogenicity Signatures
Set type: small molecule perturbation
Association: gene-small molecule perturbation associations by differential expression of gene following small molecule perturbation
Measurement: gene expression by L1000 assay

n-phenyl-p-phenylenediamine.hcl 32.93 um perturbation at 24 h in MCF10A.WT.HP (Carcinogenome)

Increased expression (19):
- IGHMBP2 (immunoglobulin mu DNA binding protein 2)
- TBX2 (T-box transcription factor 2)
- KCTD5 (potassium channel tetramerization domain containing 5)
- SNAP25 (synaptosome associated protein 25)
- CXCR4 (C-X-C motif chemokine receptor 4)
- SSBP2 (single stranded DNA binding protein 2)
- NOL3 (nucleolar protein 3)
- SNCA (synuclein alpha)
- MAMLD1 (mastermind like domain containing 1)
- ACAA1 (acetyl-CoA acyltransferase 1)
- RGS2 (regulator of G protein signaling 2)
- ALG8 (ALG8 alpha-1,3-glucosyltransferase)
- DMAC2L (distal membrane arm assembly component 2 like)
- RAB11FIP2 (RAB11 family interacting protein 2)
- STXBP1 (syntaxin binding protein 1)
- AGPAT3 (1-acylglycerol-3-phosphate O-acyltransferase 3)
- COA4 (cytochrome c oxidase assembly factor 4 homolog)
- PWP2 (PWP2 small subunit processome component)
- GHITM (growth hormone inducible transmembrane protein)

Decreased expression (12):
- C2CD5 (C2 calcium dependent domain containing 5)
- CD81 (CD81 molecule)
- CD58 (CD58 molecule)
- G3BP1 (G3BP stress granule assembly factor 1)
- TRIB3 (tribbles pseudokinase 3)
- PSRC1 (proline and serine rich coiled-coil 1)
- UBE2C (ubiquitin conjugating enzyme E2 C)
- NCAPD2 (non-SMC condensin I complex subunit D2)
- MMP13 (matrix metallopeptidase 13)
- NISCH (nischarin)
- ATP7B (ATPase copper transporting beta)
- KIT (KIT proto-oncogene, receptor tyrosine kinase)
